# ADRBK1 knockdown 96h HEPG2

Organism: Homo sapiens
Source: Enrichr library L1000 Kinase and GPCR Perturbations
Set type: genes differentially expressed after knockdown, knockout, mutation or overexpression of the named gene
Resource: https://clue.io/

Up-regulated or higher (300):
AAMP, ABCA6, ACOX1, ACTMAP, ADAR, ADNP, AFG2B, AMFR, ANGPT4, APAF1, APOE, ARHGEF15, ATP1B2, ATP2A1, ATP2B3, BAAT, BAZ2A, BCL2L11, BICRA, BMP8B, BRD4, BRD7, C13ORF41, CACNB1, CADM1,
CARD14, CATSPERG, CATSPERZ, CCAR2, CCDC134, CCDC70, CCIN, CCL21, CCN4, CCNP, CCNT1, CDHR5, CDX4, CEACAM1, CEACAM5, CER1, CHRM4, CKM, CLDN5, CLEC16A, CNNM4, CNTFR, CPEB1, CPLANE2, CPT2,
CR1, CRACDL, CRHR1, CRNKL1, CRTC1, CTNNA1, CYP2A7P1, CYP2J2, DCAF8, DDX49, DENND5B, DHX38, DNALI1, DOCK6, DPF1, EEF1AKMT2, EFNA2, EGR1, EIF3M, ETV6, F10, F11, FADS1, FAM90A1, FARS2,
FBP2, FBXO4, FGF6, FKRP, FLJ13224, FN3KRP, FOXD2, FOXD3, FOXK2, FRAT1, FUT5, G6PC2, GADD45GIP1, GAPDH, GAST, GCK, GJA5, GOLGA2P5, GPR45, GPR68, GPR88, GPT, GRIK1, GRIN2D, GSTA3,
H3-4, HCG9, HCN4, HDGFL3, HESX1, HNF1A, HOXB6, HOXC11, HOXD9, HRH2, IDS, IFNGR2, IL10, IL15RA, INPP4A, INTS3, IRF2, IRF2BP1, IRGQ, IRX4, KANSL2, KANSL3, KHDRBS3, KIF25-AS1, KISS1,
KLF17P1, KLHL12, KLK7, KMT2D, KPNA6, KRT8, LAGE3, LHX2, LHX5, LIG3, LILRP2, LIMS3, LIPA, LLPH, LOC100130331, LOC100130741, LOC100507424, LOC79999, LRRC3, MAP3K3, MAP4K4, MARK4, MATK, MAZ, MC3R,
MCAT, MCPH1, MDH1, MGAT5, MID1, MOXD1, MSI1, MT3, MT4, MYCN, MYCT1, MYF5, MYH7, MYL7, MYOM2, NCAN, NDUFAF5, NDUFB7, NEDD4L, NEURL1, NEUROG1, NEUROG3, NGB, NHEJ1, NLRP2,
NMRK1, NOP16, NOS2, NOVA2, NR2F6, NXPH4, ONECUT1, OR10H1, OR2H1, OSBPL3, OSBPL7, OSGEP, P2RX2, P2RY13, P2RY6, PABPC1, PACS1, PADI2, PDE4A, PDX1, PDZD7, PEX12, PFKFB4, PHC1, PHKG1,
PKLR, PLA2G5, PLEKHO2, PLXNA1, POPDC3, POU2F1, PPM1F, PPP2R2D, PPP4R2, PPP4R4, PRKAR2A, PRPH2, PRRX2, PSME3IP1, PTPN11, PVT1, PWP2, PYGO1, RAB11FIP1, RAB2A, RAB40C, RAB4B, RBBP9, REST, RIMS2,
RLBP1, RPL15, RPL17, RPL4, RPS17, RYBP, S1PR5, SAMD14, SAP130, SARDH, SCAMP5, SCNN1B, SELP, SF3B2, SIPA1L1, SIRT3, SLC12A4, SLC16A8, SLC25A22, SLC26A1, SLC26A3, SLC30A9, SLC38A10, SLC66A3, SLC6A13,
SLC6A5, SMAD4, SMAD9, SMC5, SMUG1, SNCG, SPAG11A, SPATA1, SRF, SSH3, STRN4, TAOK2, TAT, TBC1D5, TBK1, TGFBI, TGS1, THRAP3, TNFRSF9, TNKS, TPPP, TPSG1, TRBV10-2, TRHR, TRIM26,
TRPV5, TSHZ2, TTLL5, TUBA1B, UBA5, UBE2O, UBE3A, UBXN7, USP27X, VPS39, WDR44, WIZ, WNT2B, WNT3, XAB2, XYLB, YIPF4, ZFR2, ZIC4, ZNF165, ZNF24, ZNF280B, ZNF574, ZNF79, ZSCAN2

Down-regulated or lower (300):
PRPS1L1, KLHL20, PITPNM1, PPP3CA, KAT8, NLGN1, TROAP, TBC1D22B, CYP2B6, FMO4, UNKL, FANCC, ZBTB7C, LOC57399, ZBTB14, NPTX1, HMGN2, ZBP1, SLC8B1, SLC11A2, NXN, ZNF3, NAGK, CCR10, PAK1,
EXD3, PKD2L2, MTMR8, BTF3, ZNF41, SENP7, USH1C, KYAT3, ARMC9, PPP1R12A, MEPE, TSC2, ESPL1, DMP1, STAMBPL1, EPPK1, SCN1B, URB1, GSTZ1, TKT, TOMM70, MTCH2, PACC1, ELK4, CHCHD3,
THSD7A, ERLIN1, NTAQ1, GLRA1, PRAMEF11, CDC27, IK, DDX5, F2RL3, COX10, POLR3C, HIP1R, SLC25A42, NSUN7, PSMA2, SNAP91, LONP1, KPNA3, KPTN, ZNF207, AP3M2, SERGEF, AZGP1P1, OR1A1, HCFC1,
RAD51D, SP4, NMBR, DGKE, ADPRM, LDHAL6B, ADAM2, GSTCD, FAAP100, SCARB2, AP1B1, GRN, KDELR3, ATR, SNRPC, NAGPA, KRTAP5-9, SLC6A20, LSM3, USP13, SCGB1D2, NOC4L, MYT1, DOCK5, MINK1,
CHAF1B, SLC25A10, SLC18A2, PMS2P1, STAB2, RNFT1, ARMC8, KIF20B, SNRPB2, VDAC3, GPR171, SH2B1, ATP6V1G2, FRS3, FANCA, PRMT2, COX7C, LRP2, PAX3, EPB41, MYT1L, OBSL1, PAQR5, CERT1, POT1,
FASTK, H4C2, GYPA, SCAP, CMC2, ZNF506, SPSB1, MAS1, COPS4, GALNT14, CEP162, PAK2, CDY1, EXOC2, SLC9A6, SORBS1, RBP3, SSBP1, PGP, SLC18A1, UBQLN3, CTNNA3, GLP2R, H2BC17, USPL1,
PPT2, CYB561D2, CATR1, CAMK2B, HTR7P1, SMARCD1, SCAF11, RAB3B, FCN1, PDLIM3, MAN1A2, STUB1, H2BC13, RPS20, TPD52L1, IRF8, KRT36, ABHD5, FOXN3-AS2, MYCNOS, ZNF613, RBM4, TMPRSS4, H4C13, GMEB1,
SPRING1, H2BC11, DARS2, BTN1A1, PAGR1, MFSD6, EXO5, CTCF, BTN2A1, LSAMP, GSC2, SPON2, MBNL1, KNL1, HS3ST3B1, SNN, RAP1GAP2, KRT19P2, MAOB, STK38, SUN2, SHTN1, ZNF254, TACR2, GPATCH8,
KCTD2, MYO19, AHSP, NUP62CL, CENPT, ADAM20, JTB, OTUD4, GYPB, CAMTA1, TEX13B, CAPN11, OGG1, PMS2P4, PPFIA4, RFC4, IFT140, CEP170B, WASHC4, MRPS14, HUNK, RBM19, GRK3, CYP2A7, BTN2A3P,
NUP160, TUB, CRYBG2, CYLC1, GLMN, SULT4A1, FSHR, NIN, MTMR3, LOC100507009, RCAN3, SIRT4, ZNF391, AKAP4, LRRC75B, OR7E36P, STMN1, WDR13, CYP2A6, RARS2, CNN1, MYOZ3, PTPRJ, ADAM17, PI4KB,
CREBZF, NFIX, IL2, TEDAR, OSGIN2, TNRC6B, PFDN6, OPRM1, SLC7A5, ZNF385D, PIAS1, NRDE2, DLEU2, PLAA, HYDIN, HGFAC, PIP5K1B, SPACA1, ERCC3, COPS6, EMSY, ULK4, NAB1, MS4A5, CT55,
H4C1, SRRM1, SPINK5, THEM6, PUM2, RNF185, TREH, FAM186A, CNN2, GTF2A2, OTUD7B, OR5I1, GRINA, TAF6, EPHA1, TAPBP, GPR135, PPP3CB, HNRNPH3, CCND3, POLR1F, ADRB2, MPL, GSTM4, LRIT1
